# rifabutin-4349

Organism: Homo sapiens
Source: Harmonizome dataset CMAP Signatures of Differentially Expressed Genes for Small Molecules
Set type: small molecule perturbation
Association: gene-small molecule associations by differential expression of gene following small molecule perturbation
Measurement: gene expression by microarray

Increased expression (97):
SIRT4, GABARAPL1, NAP1L3, HPCAL4, DHRS2, FRMD1, TRIM2, EMP1, REEP1, SFXN3, ZNF204P, ZMIZ2, CEP112, STON1, AHNAK2, GLRX, GPRC5B, DNAJC12, EPHB2, LRRC49, MAOA, MLLT11, SERPINI1, FYN, RNASE4,
SERPINB9, MXI1, CLGN, ARMCX2, SMARCA1, MTSS1, ZBTB18, GK, ATXN7L1, SYNE3, OTULINL, PRPH, GRK5, TNS1, PDGFC, KIF21B, FBXL7, NME5, RUNDC3B, JAG1, ASAP3, AAMDC, RGCC, BTN2A2, RAB8B,
TFEB, MMD, N4BP2L1, ZCCHC24, ST3GAL5, PLCG2, TBXA2R, CSRP2, CYLD, TRIM36, SELENOP, EFNB3, PIK3CD, HOXA1, CYRIA, TMT1A, PGAM2, ANG, HEY1, SH3GL3, IFIT1, CYP26B1, DPYSL4, RAB29, SLC1A1,
MAP1B, RASGRP2, ELOVL4, MUC3B, ACSM3, ADD3, RGL1, CXCR4, GLDC, KIF5C, FAM184A, RAI2, ADAM19, VWA5A, STYK1, HSD17B11, MAN1C1, TNIK, NR4A3, CCDC88A, SLC30A3, CITED1

Decreased expression (100):
SMPD2, TARBP2, KIAA0319L, OGDH, CLBA1, MLST8, SERPINH1, ASPSCR1, LRFN4, FAAH, NIPAL2, LY6D, CCND1, EVPL, EFNA1, ACTL8, POLD1, FAAP100, TRIM25, LRRC41, PPDPF, CISH, ZNF286A, P2RX4, PTGES2,
B9D2, LY6G5C, ZNF747, AXIN1, KEAP1, SARS2, ADRA2C, MPDU1, KCTD15, GATA4, GMEB1, YJU2, MTARC1, SMG5, PSD4, IGFBP4, GRWD1, MRM1, TNFRSF12A, ARHGEF1, ZBTB3, ALG12, SLC9A2, POLR3E, RAB3D,
LMNB2, MTG1, ELMO3, CLN6, POLL, ZNF692, CDT1, THBS3, NABP2, SMG9, MEPCE, OAS3, DUSP3, PISD, UTP20, STRN4, CBFA2T3, ERMAP, ZNF787, SNHG3, RPAP1, DDX51, ARHGEF16, NME6, GTF2I,
ARFGAP2, PRELID3A, MCRS1, SLC39A1, RIPK1, PIEZO1, TLE5, LTBR, PP14571, RNF208, CXCL12, GALK1, UBXN8, UBTF, SLC35H1, XRCC1, PPAN, CAPN15, MC1R, CTSD, PRR4, LPAR2, ACIN1, SKI, SLC52A1
